Organism: Homo sapiens
Source: Enrichr library L1000 Kinase and GPCR Perturbations
Set type: genes differentially expressed after knockdown, knockout, mutation or overexpression of the named gene
Resource: https://clue.io/

Up-regulated or higher (300):
CHRD, ZSCAN2, IL23A, RGSL1, WDR77, CDX2, UPK1A, SNED1, MXD1, HOXD9, CXCL9, CCDC9, MARCHF5, IL5, EGOT, CABP5, MDH1, CLEC4E, WDR46, HNRNPA0, RIOK3, HNF1A, PIAS1, PRKN, BIN3-IT1,
SSX1, DIAPH2-AS1, MARK3, POLL, ETV2, TRAF6, SLC30A10, CNOT2, PXN, KCNA4, INSL4, TECPR2, FKRP, KLRK1, SLC43A1, ARHGDIA, RAD50, ABO, HCG4B, PRPF6, CYLC1, SUPT5H, CCT8L2, RELN, FRMD8,
ACTR10, TSPO, ZNF668, JAK1, GAD2, C6orf62, IL3RA, RXRB, TWNK, DYRK1B, PNO1, NEBL, MTMR7, MS4A5, ARNT, GEMIN7, ZNF197, SIDT1, SNRPA1, COL19A1, MAL, KIAA0509, PSMA3, PUS7, NDUFS6,
NUDT9, LETM1, BBS1, DEF8, SLC9A7, UBTD1, SARS2, APBB1, RBM23, CUL4B, ELL2, MVP, NR2C2, NUP88, TYRO3, AHCYL1, H4C5, IK, ABCD4, DRICH1, HSPA4L, MNAT1, RPL13, PRKAG2, MATN1,
NDUFB7, CRK, PHAF1, HMGCS1, RUNX2, IAPP, CALU, DUSP7, SERPINB8, THOC2, NUDC, PLAAT2, UBTF, SMOX, CDKN2C, WNT1, PCDHB12, SNRNP35, GPR107, HIGD1A, ZBTB43, FIP1L1, GNL2, TNNI3K, C9,
NOL7, NACA, GPT, RPS27A, GRN, F12, SLC22A7, HIC1, ODR4, ASIC3, CLK3, FBRS, FKBP8, OSTF1, ANGPT1, CXCR3, SGPL1, PEX16, SNU13, MMP24, OSBPL2, PJA1, FLJ20712, VARS1, TPRA1,
TTC17, RNPS1, MTHFD2, ACTB, HIF3A, H2BC4, ATXN8OS, HSD11B2, GUK1, RPL10, LOC100131510, INPP4A, MYBBP1A, CPSF4, SLC25A5, COMMD9, CLCN1, GOLGA3, TAP2, RTF2, IFNA1, SLC1A6, EIF2B3, PDCD11, RNF113A,
FGF20, GPR37, AMELY, DHX9, NYX, TUBGCP2, ZNHIT1, IRF4, MARK4, TBX6, PCID2, PINK1, ALKBH1, FAM50B, SCFD1, AKAP3, ZNF384, KIR2DL2, NYNRIN, IQSEC3, SPINT3, EYA3, RNASEH1, OPRD1, MED6,
DGKI, MAK, SETD3, SCAND2P, CDX1, PRM1, TMT1A, STAT1, KCTD20, TUBA8, DDX49, OR7E36P, EFHD1, MAP3K11, H4C6, GATAD1, MTREX, PNPLA3, CHERP, CYTH3, MC5R, FGF22, RHOD, TBX19, MED27,
MYO5A, TOMM20, CORO7, BORCS8, B2M, CLEC16A, ELL, ZNF263, GFOD1, TAAR5, CPA2, DBNDD1, PDCD5, GIT2, SPAG6, OCLM, CST8, ARFGEF2, HOXC4, BET1L, TRAF3IP3, RNF39, SLC26A1, KLHL28, GFER,
ZZZ3, WNT16, AIP, RLBP1, TNFRSF10C, TRAPPC6A, SIGLEC9, TOP3A, FGF12, GLRB, WFDC2, MYL2, NKX6-1, XYLB, RPS20, POFUT2, ATXN7L3B, HES2, PLPPR4, MAMLD1, BCR, HDLBP, DNAJC6, ACSL6, LDHAL6B,
SLC25A30, UBR2, UTP14A, GTF2F1, LIMK1, PTPRG, GPR6, GAR1, SGTA, RAB2A, HEMK2, PPP3CA, GTF3C5, RREB1, RNF17, DHX38, RASAL1, LGI1, LRRC31, CCDC86, GPC4, PLCB1, SHOX, DPF3, HIVEP1

Down-regulated or lower (300):
FERRY3, FDXR, PFN1, C19orf73, NTN3, SERPINB6, NOP14-AS1, DES, FSTL1, ROS1, TRIM15, MERTK, APOF, NOCT, PSMB6, FBXO9, NDUFB2, HDAC3, ZNF184, ZNF556, GMPS, MED7, SMAD5-AS1, PCYT1B, EOGT,
ECH1, LLPH, ZNF606, FSCN2, BUB1, PIH1D1, BORA, LECT2, THAP11, ZMYM4, PRKY, ITSN1, PYHIN1, C22orf46P, MRPL33, GRK5, ZC4H2, REPS2, E2F8, C2orf72, SLC52A1, ZNHIT3, KAT8, PPP2R5E, PTTG2,
SMPDL3B, GLI1, C1orf174, SNX4, SMIM14, BRDT, JUN, RPL7A, HTR7, SSTR5, ABCG2, LBX1, FAM168A, PCDH7, NKAIN1, LY9, CENPO, MORF4L2, TERF2, WNT3, DERA, DAZL, NUP50, ST8SIA3, FNDC4,
GINS3, GAPDH, CYP2B6, SIRAL2, OR12D2, AZGP1P1, LOC100507619, SLC47A1, JPH2, RAX, UBXN4, MLX, ZSWIM1, RPL32, CCNB2, PSME1, HMGN2, MUC13, SULT1C2, SPAST, ZNF771, CALM2, TAS2R14, TMCO1, CANT1,
GLO1, SOX1, KHNYN, PPP6R1, DOK3, DGCR6L, EIF2B5, HSD17B11, FCN2, DSTYK, MRPL58, SELENOT, DENND2D, ZNF442, TTTY14, PTMA, NSL1, TTC21B, ADGRG6, EXTL2, LOC100507009, MDFI, GRIN2D, H2BC13, FHL5,
NEK3, UTF1, RGS11, NFX1, VEZT, ESR1, F2RL1, CACNA1G, GLP2R, ARHGAP1, PPY2P, PRORP, ADGRG3, ASB4, CRYGB, GSC2, PIN4, SIGLEC15, RAD51, DMD, GIPR, NAA60, CLEC4M, MFAP1, TACO1,
C7, EIF2AK3, MCUB, ZNF174, ERLIN2, CD164, PRDM5, SCN9A, MIA2, PDPN, TYW2, ZPR1P1, PVRIG, YWHAZ, GNAS, CUL2, MSX2, POU6F1, CTAGE11P, SACK1E, DNAJC13, CSTF2T, CA3, KCND1, ACYP1,
TFDP2, RNFT1, NECTIN3, NR2C1, NTS, MYO15B, FEM1B, ZNF41, PLPP3, PAEP, MBOAT7, NDST4, BTD, LOC100130741, VPS16, FLJ11710, PTGDR, WASHC5, S1PR2, UBE2A, RRN3P1, DBI, CCAR2, PDCD1, SLC19A4P,
MAPK1IP1L, JAK3, GCH1, PRDM13, H4C7, USP33, TNFRSF9, TNS2, AIF1, TTN, ERH, BLZF1, CHCHD2, NR1I3, CDK10, MSH4, TM2D3, CTRB2, PAPSS1, ANKS1B, ADIPOR2, RSU1, KIF26B, STX11, NUSAP1,
MTERF1, BHMT2, DCUN1D4, PRIM1, MEP1B, LRIF1, KCTD3, REPS1, PEX14, ACTR1B, PSMA2, DCTN4, PCDH11Y, KIAA1661, ZNF180, ANP32A-IT1, PCTP, FAM66D, AURKB, ZNF345, PFDN1, IFT74, SUCO, ZNF202, PARP3,
CSNK1G1, SNTB2, MYO16, LPA, WASHC3, SUMO1, TBC1D31, MED4, SLC75A1, KIF11, MDM2, CLEC1B, NBN, PEX1, KCNJ13, KRT85, SLC39A1, PYGO1, GTF2H2B, DPY19L1, UBB, FOXD3, MMP16, TAF11, DEFA5,
ZNF586, CENPQ, ADAMTS7, ZCWPW1, KSR1, PRDM16, HTT, CIRBP, PIEZO1, TUT1, TBX3, SKA1, SLC61A1, DSN1, SLFN12, COQ7, KCNH1, ZNF696, TRAIP, PCCA, CFAP70, BCKDK, TBCCD1, ELOA2, SLC18A1

Gene set: OPN4 knockdown 96h HT29
